Gene set: BRD-K03063480_PF-477736_HS578T_24_h_3.33_um
Species: Homo sapiens
Database: Harmonizome dataset LINCS L1000 CMAP Signatures of Differentially Expressed Genes for Small Molecules
Set type: small molecule perturbation
Association: gene-small molecule associations by differential expression of gene following small molecule perturbation
Measurement: gene expression by L1000 assay

Increased expression (67):
- TOX3 (TOX high mobility group box family member 3)
- TRIL (TLR4 interactor with leucine rich repeats)
- AMFR (autocrine motility factor receptor)
- LYRM1 (LYR motif containing 1)
- S100A9 (S100 calcium binding protein A9)
- ID2 (inhibitor of DNA binding 2)
- DCN (decorin)
- LITAF (lipopolysaccharide induced TNF factor)
- GAS1 (growth arrest specific 1)
- EFNA1 (ephrin A1)
- GPX3 (glutathione peroxidase 3)
- CRP (C-reactive protein)
- TARP (TCR gamma alternate reading frame protein)
- PLA2G2A (phospholipase A2 group IIA)
- LDLR (low density lipoprotein receptor)
- SOX4 (SRY-box transcription factor 4)
- RPS21 (ribosomal protein S21)
- AOX1 (aldehyde oxidase 1)
- IFNGR1 (interferon gamma receptor 1)
- RABAC1 (Rab acceptor 1)
- PCK2 (phosphoenolpyruvate carboxykinase 2, mitochondrial)
- MATN2 (matrilin 2)
- SCD (stearoyl-CoA desaturase)
- SLC39A6 (solute carrier family 39 member 6)
- S100A8 (S100 calcium binding protein A8)
- ACKR3 (atypical chemokine receptor 3)
- FLRT3 (fibronectin leucine rich transmembrane protein 3)
- YPEL5 (yippee like 5)
- VNN1 (vanin 1)
- NUPR1 (nuclear protein 1, transcriptional regulator)
- SIL1 (SIL1 nucleotide exchange factor)
- TPD52L1 (TPD52 like 1)
- SLC2A10 (solute carrier family 2 member 10)
- ACYP2 (acylphosphatase 2)
- OGT (O-linked N-acetylglucosamine (GlcNAc) transferase)
- FOXO4 (forkhead box O4)
- KIZ (kizuna centrosomal protein)
- IFI27 (interferon alpha inducible protein 27)
- TENT5A (terminal nucleotidyltransferase 5A)
- BST2 (bone marrow stromal cell antigen 2)
- IFITM2 (interferon induced transmembrane protein 2)
- PCK1 (phosphoenolpyruvate carboxykinase 1)
- ADAM28 (ADAM metallopeptidase domain 28)
- AZGP1 (alpha-2-glycoprotein 1, zinc-binding)
- ANXA4 (annexin A4)
- ITM2A (integral membrane protein 2A)
- ALDOB (aldolase, fructose-bisphosphate B)
- SELENOP (selenoprotein P)
- CPE (carboxypeptidase E)
- TXNIP (thioredoxin interacting protein)
- ADA (adenosine deaminase)
- LCN2 (lipocalin 2)
- NDRG1 (N-myc downstream regulated 1)
- MAF (MAF bZIP transcription factor)
- TSC22D1 (TSC22 domain family member 1)
- CAMLG (calcium modulating ligand)
- CD58 (CD58 molecule)
- STOM (stomatin)
- TSC22D3 (TSC22 domain family member 3)
- RPL31 (ribosomal protein L31)
- H2AC6 (H2A clustered histone 6)
- ASS1 (argininosuccinate synthase 1)
- 1060P11.3
- MAGED2 (MAGE family member D2)
- AQP3 (aquaporin 3 (Gill blood group))
- GSN (gelsolin)
- PRNP (prion protein (Kanno blood group))

Decreased expression (65):
- ACTN1 (actinin alpha 1)
- AK4 (adenylate kinase 4)
- ASAP1 (ArfGAP with SH3 domain, ankyrin repeat and PH domain 1)
- ATAD2 (ATPase family AAA domain containing 2)
- C2CD5 (C2 calcium dependent domain containing 5)
- CBR3 (carbonyl reductase 3)
- CCNA2 (cyclin A2)
- CCND1 (cyclin D1)
- CCNF (cyclin F)
- CDC6 (cell division cycle 6)
- CDCA4 (cell division cycle associated 4)
- CDK1 (cyclin dependent kinase 1)
- CDK2 (cyclin dependent kinase 2)
- CENPU (centromere protein U)
- CHEK2 (checkpoint kinase 2)
- CREB1 (cAMP responsive element binding protein 1)
- DKK1 (dickkopf Wnt signaling pathway inhibitor 1)
- DNAJC9 (DnaJ heat shock protein family (Hsp40) member C9)
- DTL (denticleless E3 ubiquitin protein ligase adapter)
- E2F2 (E2F transcription factor 2)
- EMP1 (epithelial membrane protein 1)
- ETV5 (ETS variant transcription factor 5)
- FABP7 (fatty acid binding protein 7)
- FOSL1 (FOS like 1, AP-1 transcription factor subunit)
- FOXM1 (forkhead box M1)
- GEM (GTP binding protein overexpressed in skeletal muscle)
- GINS1 (GINS complex subunit 1)
- HMGA1 (high mobility group AT-hook 1)
- HMGA2 (high mobility group AT-hook 2)
- HSPA1A (heat shock protein family A (Hsp70) member 1A)
- LMNB1 (lamin B1)
- LRIG1 (leucine rich repeats and immunoglobulin like domains 1)
- MAD2L1 (mitotic arrest deficient 2 like 1)
- MANSC1 (MANSC domain containing 1)
- MCM4 (minichromosome maintenance complex component 4)
- MCM5 (minichromosome maintenance complex component 5)
- MCM6 (minichromosome maintenance complex component 6)
- MYO10 (myosin X)
- NAMPT (nicotinamide phosphoribosyltransferase)
- NCAPG2 (non-SMC condensin II complex subunit G2)
- NET1 (neuroepithelial cell transforming 1)
- NIBAN1 (niban apoptosis regulator 1)
- NLRP2 (NLR family pyrin domain containing 2)
- NQO1 (NAD(P)H quinone dehydrogenase 1)
- NUP205 (nucleoporin 205)
- PGC (progastricsin)
- PHLDA1 (pleckstrin homology like domain family A member 1)
- POLE2 (DNA polymerase epsilon 2, accessory subunit)
- PTX3 (pentraxin 3)
- RAD51AP1 (RAD51 associated protein 1)
- RFC2 (replication factor C subunit 2)
- RFC3 (replication factor C subunit 3)
- RGS4 (regulator of G protein signaling 4)
- RRM2 (ribonucleotide reductase regulatory subunit M2)
- SLC5A6 (solute carrier family 5 member 6)
- SLIT2 (slit guidance ligand 2)
- SMAGP (small cell adhesion glycoprotein)
- SVIL (supervillin)
- TOP2A (DNA topoisomerase II alpha)
- TYMS (thymidylate synthetase)
- UBE2C (ubiquitin conjugating enzyme E2 C)
- UCHL1 (ubiquitin C-terminal hydrolase L1)
- UGDH (UDP-glucose 6-dehydrogenase)
- USP13 (ubiquitin specific peptidase 13)
- ZWINT (ZW10 interacting kinetochore protein)
